ESR1 knockdown 96h HEPG2
Homo sapiens, Enrichr library L1000 Kinase and GPCR Perturbations

Set type: genes differentially expressed after knockdown, knockout, mutation or overexpression of the named gene
Resource: https://clue.io/

Up-regulated or higher (300):
AAK1, ACOXL, ACSM1, ADCYAP1R1, ADGRL3, AFG2B, AGO2, AKIRIN2-AS1, ALK, ANGEL2, ANKMY1, ANKRD12, ANKRD34C, AP4E1, APAF1, APC2, ARHGEF12, ARHGEF2, ARID1A, ARK2N, ARSD, BICDL1, BMP3, BORCS8, BPHL,
BRS3, BSN, BTBD18, BTBD7, BTRC, C1orf50, CCDC134, CCDC144A, CCDC33, CCDC9, CCNJ, CDKL1, CDKL5, CDKN2D, CEP135, CEP250, CFAP74, CHERP, CHRNA10, CHRNA6, CLDN11, COL13A1, COL4A3, COPS2, CRHR1,
CRYBG2, CRYGB, CSNK1G1, CT62, CTCF, CYLC1, CYTH1, DCLRE1B, DDX23, DDX49, DEFB126, DENND4A, DIAPH3, DKFZP434A062, DNAAF8, DRICH1, DROSHA, DTX3, DUSP11, ELK4, ELOA2, ENOSF1, EPM2A, ERICH1, ESS2,
EXOC7, FAM106A, FAM110D, FAM204A, FAM30A, FANCA, FBXO11, FBXO22, FETUB, FGF22, FKBP6, FOXC2, FSHB, FZR1, GADD45A, GARNL3, GCM1, GCM2, GDAP1L1, GHSR, GIPR, GNAT1, GOLGA6A, GPATCH3, GPATCH4,
GPLD1, GPR45, GPX5, GSC2, GUCA1B, GUCY2F, H2AC15, H2AC4, H2BC13, H3-4, H4C7, HCG4B, HCN4, HERC4, HES2, HEXA-AS1, HOXA4, HOXD9, IFNA10, IFNA8, IL1RAPL1, IL23A, INSL6, INSRR, INVS,
KCNAB3, KCNK7, KEAP1, KIAA1614, KIF24, KIF5C, KIR3DL1, KIT, KLHL18, KLHL25, KLHL35, KRT35, KRT85, KRTAP2-4, KSR1, KXD1, LCOR, LINC00837, LINC02249, LINS1, LOC100130354, LOC646934, LOC729164, LRCH1, MAGEB3,
MAL, MAML3, MAP3K4, MARK3, MASP2, MAU2, MC3R, MEAK7, MEP1A, MIA2, MKRN3, MLLT1, MLLT10, MORC2, MRM2, MRPS12, MTAP, MTFR1, MTMR12, MTMR3, MTRF1L, MYO1F, MYO7A, N4BP1, N4BP3,
NAALAD2, NCBP1, NDUFAF5, NEURL1, NFIX, NOS1, NPC1, NPY2R, NPY4R, NR2C2, NRAS, NUP50, NUP62, OCLM, OR10H2, OR7A17, PAFAH1B1, PAK4, PAK5, PAPOLA, PAPOLB, PAX9, PCDH11Y, PCDHA5, PCDHA6,
PCDHB17P, PCDHGA11, PCYT1B, PDE1B, PDX1, PHF14, PIGB, PKDREJ, PLD1, POLR2D, POP1, PRAMEF10, PRDM10, PRKCG, PRMT8, PRO2012, PSG11, PTH, PVT1, PYCARD, PYY, QTRT2, R3HDM1, RAB40A, RAB7A,
RAD21L1, RAD52, RAVER2, RBM26, RFX3, RGS12, RGS6, RHEB, RMND5A, RNF17, RNF216, RORB, RPS2P45, RRP8, S1PR2, S1PR5, SAA3P, SACK1E, SLC25A30, SLC2A4, SLC49A3, SNX13, SNX29P2, SOCS1, SP2,
SPACA1, SRSF10, STX6, STYK1, SUV39H2, SYT12, TAAR2, TAF1, TAF11, TAP2, TAS2R13, TBC1D29P, TBX10, TEF, TERT, TEX12, TEX41, THRA, TIMM17A, TIMM8A, TLX2, TMC7, TMEM143, TMEM151B, TNIP3,
TRAV8-3, TRMT44, U2AF2, UPF1, USP29, USP6, USP6NL, VAC14, VENTXP1, VEZT, VN1R1, VRK3, WAPL, XCR1, XPO4, YOD1, ZBED4, ZBTB7A, ZCCHC4, ZFHX2, ZNF473, ZNF576, ZPR1P1, ZSCAN2, ZXDB

Down-regulated or lower (300):
FAM120C UGT2B15 ANXA7 SLC16A8 VAMP4 TNKS EPOR MTA2 P3H4 B3GALT1 USP22 SPTAN1 LLGL1 GPR135 RPN1 WDR5B URI1 PDE4D SGCD APRT LPAR6 TMEM94 ARL6IP4 TNR WASHC3
ACKR5 PTPN1 DTNB TRD NAGLU LOC730227 FHIT FGF23 VPS45 FGF3 TCTN3 SLC66A1 UBTD1 ST8SIA2 ZNF174 CNGB3 BBS1 RPS6 UBXN2B TMCO1 SRP54 THAP3 ATRN RPL19 MGMT
COASY APBB3 RXRB FBXO40 STX17 LOC145678 EFCAB11 DGKQ WDFY3 PVR CAPN10 TPT1 KIF1C USP49 TAPBP FAM13C G3BP1 PAX8 DNM2 DIDO1 TEX261 DDX43 TRO PHF2 CCHCR1
ASH1L TUBGCP2 HGH1 CZIB ARNT ETFB LARP7 PDE6G ERCC8 GSTM1 TMEM39A SLC39A6 NDUFA2 ZKSCAN3 HEXA SCAMP2 HS3ST3B1 POLE SEL1L PTPN12 RENBP SLC14A2 MTMR8 RPS24 NENF
NDST2 RBM17 LATS1 LMTK2 PRUNE1 PAX3 PFDN1 PRKD1 H6PD HDAC7 PUM1 FANCC FAM234B PUF60 LOC100287590 DCAKD MADCAM1 SIPA1 GTF2A2 TUBG2 TCP10L3 PLD2 DIMT1 CHEK2 GVINP1
CCL25 RBM8A PPOX ULK2 RPS14P3 ATF6 RPS23 MAPK3 LGALS3BP MRPS14 ZNF384 CHRNE PMM2 RTF2 RPL41 STAB2 B3GAT3 TM9SF1 MTG1 CYP2A6 OR2H2 NUP107 BLTP1 ZSCAN9 GPR32
IGF2R ZNF358 ECH1 NKIRAS2 MYBPC3 CTF1 CCDC28B NCKIPSD TCL6 CUL9 NUDT6 CD58 SPAM1 CLUL1 LRRC41 RPS29 OGFOD2 EEF1A1 RASA3 IPO13 TBCD COLQ ST3GAL4 MYT1 ADAM5
GALK1 ADAM20 HTR1D APC LOC100131510 HDAC6 RPLP0 ALOXE3 EXD2 DAG1 APBB1IP PURA PSPN SRC FGF6 NECTIN1 MRPS34 RBMXL2 CCDC30 PCNA ZMYM6 PSG1 NDUFB4 TMEM209 RDH14
SSX7 ZNF442 OR52A1 VPS53 LARGE1 SNX1 MED8 SERGEF LMF1 SLC5A7 H2BC15 HSD17B10 CCND3 ULBP1 TNNT2 RPS3 HAP1 ZCWPW1 TCOF1 TNK2 AP3B1 NEK1 PIN4 SEMA4G RNF2
RRAGA TPSG1 PHAF1 LPAL2 ZNF391 RPL34 NOCT GOLGA2P5 MECR GEMIN8 DXO MMP27 FAM182A ENTPD1 AMBN RPL32 SEMA3D TEX264 LOC51145 ZNF767P KRT3 HACL2 TAFAZZIN ACBD4 CFAP70
CRYGC RPL27 OR1A1 MFAP3 SLC15A2 RUNX2 ACTR5 SMYD5 ELAVL3 LZTR1 H4C6 TMEM214 HFE AGBL5 TRMT9B TMEM134 CCDC186 MPV17 ABCD1 KCNJ13 IDUA SPX ZNF335 PIGO FAM149B1
TEX13B RABL3 S100A5 BTNL3 RPN2 RANBP17 CDIPT ERCC4 PCDHA2 CPLANE1 HTR7P1 ASIC1 TXNRD3 JMJD7 LRIT1 GRM7 ADCK2 SORBS1 RPS18 PPP4R2 MAN1A2 HEXIM1 TEX13A LUZP2 FMO6P
